Organism: Homo sapiens
Source: Enrichr library LINCS L1000 Chem Pert
Set type: genes differentially expressed after treatment with a drug or compound
Resource: https://clue.io/

Up-regulated or higher (31):
ADH5, AKR7A2, ALDH3A2, AMOT, CDC20, CRYZ, DYNC1LI2, EI24, EIF3A, ELP4, ETV2, EYA2, FERMT2, GGCX, GRM4, HAVCR1, HTR5A, HUNK, IQGAP1, KRT31, MAGI1, MRM1, NPM1, PNP, PROS1,
PRR14, RPAP1, RTN3, TAF1A, TRIM13, WSB1

Down-regulated or lower (43):
ADGRB1, FOLH1, CDKL5, DUSP3, CADM4, EED, ALAD, ADCY1, CIAO3, CDC6, NUSAP1, TGFBR2, OXCT1, TIMM17B, ZC2HC1C, TOR1A, MYL9, POP4, GABRG2, ALOX12, DNAJC1, STAT5B, ARL1, DKC1, ATP8B4,
GFRA3, PIP4K2B, PSME2, PPID, BAHD1, HGFAC, DEGS1, ANXA3, DDOST, ANKRA2, JMJD6, CHML, GK, TFDP1, BCAR3, BSPRY, RPN1, RNMT

Set: CPC020 MCF7 24H-evista-10.0
